Set: Darinaparsin_A-172
Species: Homo sapiens
Database: Harmonizome dataset Tahoe Therapeutics Tahoe 100M Perturbation Atlas
Description: Darinaparsin perturbation in A-172 cell line (Tahoe Therapeutics)
Set type: drug perturbation
Association: gene-drug perturbation associations by differential expression of gene following drug perturbation
Measurement: gene expression by RNA-seq

Increased expression (100):
- HSP90AB1 (heat shock protein 90 alpha family class B member 1)
- UBC (ubiquitin C)
- MYH9 (myosin heavy chain 9)
- SPARC (secreted protein acidic and cysteine rich)
- HSP90AA1 (heat shock protein 90 alpha family class A member 1)
- HNRNPA2B1 (heterogeneous nuclear ribonucleoprotein A2/B1)
- NUCKS1 (nuclear casein kinase and cyclin dependent kinase substrate 1)
- MT2A (metallothionein 2A)
- MACF1 (microtubule actin crosslinking factor 1)
- TMSB10 (thymosin beta 10)
- FLNA (filamin A)
- TPM3 (tropomyosin 3)
- STAT1 (signal transducer and activator of transcription 1)
- PTMA (prothymosin alpha)
- ASPH (aspartate beta-hydroxylase)
- ENO1 (enolase 1)
- SPTBN1 (spectrin beta, non-erythrocytic 1)
- CALR (calreticulin)
- SQSTM1 (sequestosome 1)
- COL3A1 (collagen type III alpha 1 chain)
- PLOD2 (procollagen-lysine,2-oxoglutarate 5-dioxygenase 2)
- NAP1L1 (nucleosome assembly protein 1 like 1)
- HSP90B1 (heat shock protein 90 beta family member 1)
- POTEF (POTE ankyrin domain family member F)
- MAP4K4 (mitogen-activated protein kinase kinase kinase kinase 4)
- APP (amyloid beta precursor protein)
- IFIT2 (interferon induced protein with tetratricopeptide repeats 2)
- IFIT3 (interferon induced protein with tetratricopeptide repeats 3)
- PKM (pyruvate kinase M1/2)
- ABL2 (ABL proto-oncogene 2, non-receptor tyrosine kinase)
- TMSB4X (thymosin beta 4 X-linked)
- MSN (moesin)
- MBNL1 (muscleblind like splicing regulator 1)
- LDHA (lactate dehydrogenase A)
- RHOBTB3 (Rho related BTB domain containing 3)
- VIM (vimentin)
- AHNAK (AHNAK nucleoprotein)
- LMNA (lamin A/C)
- CALM1 (calmodulin 1)
- EEF2 (eukaryotic translation elongation factor 2)
- SET (SET nuclear proto-oncogene)
- PTPN14 (protein tyrosine phosphatase non-receptor type 14)
- CENPF (centromere protein F)
- TRIO (trio Rho guanine nucleotide exchange factor)
- NAV2 (neuron navigator 2)
- SMAD3 (SMAD family member 3)
- CDH13 (cadherin 13)
- PLEC (plectin)
- CALM2 (calmodulin 2)
- VCL (vinculin)
- ZSWIM6 (zinc finger SWIM-type containing 6)
- PRRC2C (proline rich coiled-coil 2C)
- SP100 (SP100 nuclear body protein)
- RIGI (RNA sensor RIG-I)
- DNAJC5 (DnaJ heat shock protein family (Hsp40) member C5)
- B2M (beta-2-microglobulin)
- FSTL1 (follistatin like 1)
- CD44 (CD44 molecule (IN blood group))
- RPS27A (ribosomal protein S27a)
- NPM1 (nucleophosmin 1)
- RRM2 (ribonucleotide reductase regulatory subunit M2)
- PLAT (plasminogen activator, tissue type)
- HDAC9 (histone deacetylase 9)
- SON (SON DNA and RNA binding protein)
- INTS6 (integrator complex subunit 6)
- EIF2AK2 (eukaryotic translation initiation factor 2 alpha kinase 2)
- MCL1 (MCL1 apoptosis regulator, BCL2 family member)
- LAMC1 (laminin subunit gamma 1)
- RNF213 (ring finger protein 213)
- PARP14 (poly(ADP-ribose) polymerase family member 14)
- MPRIP (myosin phosphatase Rho interacting protein)
- HIVEP2 (HIVEP zinc finger 2)
- DSPP (dentin sialophosphoprotein)
- PBX3 (PBX homeobox 3)
- CTNNA1 (catenin alpha 1)
- ANKRD11 (ankyrin repeat domain 11)
- NFE2L1 (NFE2 like bZIP transcription factor 1)
- SPTAN1 (spectrin alpha, non-erythrocytic 1)
- TNIP1 (TNFAIP3 interacting protein 1)
- PRSS23 (serine protease 23)
- IGFN1 (immunoglobulin like and fibronectin type III domain containing 1)
- HNRNPH1 (heterogeneous nuclear ribonucleoprotein H1)
- YWHAG (tyrosine 3-monooxygenase/tryptophan 5-monooxygenase activation protein gamma)
- TPM4 (tropomyosin 4)
- HSPA8 (heat shock protein family A (Hsp70) member 8)
- EIF4A1 (eukaryotic translation initiation factor 4A1)
- HSPD1 (heat shock protein family D (Hsp60) member 1)
- HNRNPU (heterogeneous nuclear ribonucleoprotein U)
- TEAD1 (TEA domain transcription factor 1)
- ACTG1 (actin gamma 1)
- ITGB1 (integrin subunit beta 1)
- RPL23 (ribosomal protein L23)
- SMC4 (structural maintenance of chromosomes 4)
- SPDYA (speedy/RINGO cell cycle regulator family member A)
- COL5A2 (collagen type V alpha 2 chain)
- ADAM19 (ADAM metallopeptidase domain 19)
- SRRM2 (serine/arginine repetitive matrix 2)
- PPP1R15A (protein phosphatase 1 regulatory subunit 15A)
- FAT1 (FAT atypical cadherin 1)
- ACTN1 (actinin alpha 1)

Decreased expression (100):
- IGFBP3 (insulin like growth factor binding protein 3)
- LOX (lysyl oxidase)
- DLG1 (discs large MAGUK scaffold protein 1)
- ADAMTS6 (ADAM metallopeptidase with thrombospondin type 1 motif 6)
- COL8A1 (collagen type VIII alpha 1 chain)
- PODXL (podocalyxin like)
- THBS2 (thrombospondin 2)
- NDRG1 (N-myc downstream regulated 1)
- DCBLD2 (discoidin, CUB and LCCL domain containing 2)
- FTH1 (ferritin heavy chain 1)
- LOXL2 (lysyl oxidase like 2)
- GAPDH (glyceraldehyde-3-phosphate dehydrogenase)
- ABI3BP (ABI family member 3 binding protein)
- ELL2 (elongation factor for RNA polymerase II 2)
- SLC5A3 (solute carrier family 5 member 3)
- MAP4 (microtubule associated protein 4)
- ZBTB20 (zinc finger and BTB domain containing 20)
- FBN1 (fibrillin 1)
- AUTS2 (activator of transcription and developmental regulator AUTS2)
- KLF7 (KLF transcription factor 7)
- BHLHE40 (basic helix-loop-helix family member e40)
- FN1 (fibronectin 1)
- COL1A2 (collagen type I alpha 2 chain)
- GULP1 (GULP PTB domain containing engulfment adaptor 1)
- KCNQ5 (potassium voltage-gated channel subfamily Q member 5)
- MRPS6 (mitochondrial ribosomal protein S6)
- RABGEF1 (RAB guanine nucleotide exchange factor 1)
- MYADM (myeloid associated differentiation marker)
- SERPINE1 (serpin family E member 1)
- ABCA1 (ATP binding cassette subfamily A member 1)
- ITGA5 (integrin subunit alpha 5)
- GOLGA4 (golgin A4)
- MBNL2 (muscleblind like splicing regulator 2)
- PRRX1 (paired related homeobox 1)
- ABCC4 (ATP binding cassette subfamily C member 4 (PEL blood group))
- AKAP12 (A-kinase anchoring protein 12)
- TAPBP (TAP binding protein)
- P4HA2 (prolyl 4-hydroxylase subunit alpha 2)
- VEGFC (vascular endothelial growth factor C)
- ZEB2 (zinc finger E-box binding homeobox 2)
- CD109 (CD109 molecule)
- FBXL2 (F-box and leucine rich repeat protein 2)
- EXOC6B (exocyst complex component 6B)
- KIFAP3 (kinesin associated protein 3)
- VEGFA (vascular endothelial growth factor A)
- P4HA1 (prolyl 4-hydroxylase subunit alpha 1)
- LAMA5 (laminin subunit alpha 5)
- LINGO2 (leucine rich repeat and Ig domain containing 2)
- INSIG1 (insulin induced gene 1)
- FRMD5 (FERM domain containing 5)
- ARL15 (ARF like GTPase 15)
- EHBP1 (EH domain binding protein 1)
- SUCNR1 (succinate receptor 1)
- MMAB (metabolism of cobalamin associated B)
- SBF2 (SET binding factor 2)
- YEATS2 (YEATS domain containing 2)
- C1D (C1D nuclear receptor corepressor)
- TPST1 (tyrosylprotein sulfotransferase 1)
- ANKIB1 (ankyrin repeat and IBR domain containing 1)
- TANC2 (tetratricopeptide repeat, ankyrin repeat and coiled-coil containing 2)
- MEIS2 (Meis homeobox 2)
- ZBTB7C (zinc finger and BTB domain containing 7C)
- DKK1 (dickkopf Wnt signaling pathway inhibitor 1)
- AKT3 (AKT serine/threonine kinase 3)
- MBD5 (methyl-CpG binding domain protein 5)
- NF1 (neurofibromin 1)
- BIRC6 (baculoviral IAP repeat containing 6)
- ITCH (itchy E3 ubiquitin protein ligase)
- NGLY1 (N-glycanase 1)
- NUFIP2 (nuclear FMR1 interacting protein 2)
- PHLDA1 (pleckstrin homology like domain family A member 1)
- UAP1 (UDP-N-acetylglucosamine pyrophosphorylase 1)
- ZFP36L1 (ZFP36 like 1 zinc finger CCCH-type)
- ATP11B (ATPase phospholipid transporting 11B (putative))
- BSG (basigin (Ok blood group))
- DPYSL2 (dihydropyrimidinase like 2)
- CHD9 (chromodomain helicase DNA binding protein 9)
- SOD2 (superoxide dismutase 2)
- NFKBIZ (NFKB inhibitor zeta)
- FNIP1 (folliculin interacting protein 1)
- TMEM165 (transmembrane protein 165)
- HIP1 (huntingtin interacting protein 1)
- LMAN1 (lectin, mannose binding 1)
- PRKD1 (protein kinase D1)
- RFX7 (regulatory factor X7)
- POM121C (POM121 transmembrane nucleoporin C)
- VPS13C (vacuolar protein sorting 13 homolog C)
- KDM5B (lysine demethylase 5B)
- RAB1A (RAB1A, member RAS oncogene family)
- RCOR3 (REST corepressor 3)
- LRRC49 (leucine rich repeat containing 49)
- NHS (NHS actin remodeling regulator)
- MEF2D (myocyte enhancer factor 2D)
- EPAS1 (endothelial PAS domain protein 1)
- AVL9 (AVL9 cell migration associated)
- HGSNAT (heparan-alpha-glucosaminide N-acetyltransferase)
- FNBP4 (formin binding protein 4)
- CACNA2D3 (calcium voltage-gated channel auxiliary subunit alpha2delta 3)
- SLC38A1 (solute carrier family 38 member 1)
- PIAS1 (protein inhibitor of activated STAT 1)
